Gene set: isoniazid-5840
Species: Homo sapiens
Database: Harmonizome dataset CMAP Signatures of Differentially Expressed Genes for Small Molecules
Set type: small molecule perturbation
Association: gene-small molecule associations by differential expression of gene following small molecule perturbation
Measurement: gene expression by microarray

Increased expression (99):
ZNF324, IGHA1, UBTF, SOCS6, DRD2, ALDH7A1, IFT74, SGSM2, CCPG1, COL21A1, ARHGEF16, CDHR2, C11orf16, HCG9, FAM50B, SH3BP2, JUNB, TAOK1, VPS37A, STX2, ABCA1, SDC2, ERAP1, ACSBG1, KIF2A,
IL2, EHBP1L1, ST6GALNAC4, CTSF, OPRPN, TLE2, CD52, PDE6B, FHL1, RAD23B, CCDC40, DSC2, LRP12, PCNX1, RNF125, ZBTB3, ENPP2, PHF7, SLC17A5, ACACA, TFIP11, KCNS1, PRF1, MICOS10P1, WIPF1,
SCAPER, AQP1, AKAP7, ARMC6, ST3GAL5, SLC34A2, CR1, PARP6, TRIM25, RPS3A, FNDC3A, TIMM50, DXO, TINAGL1, OPCML, RARG, GON4L, GAS7, RAB3B, LLGL1, RAB11B, MRNIP, PTGDS, ITGB8, NBR2,
TAGLN3, MGC12488, GSTM1, PALMD, E2F4, TMCC1, DBT, PDLIM5, NID2, IKZF5, ATP2B3, GGA2, SOS1, AGPAT2, CDH8, KCNH6, YY1, ZNF783, RAB27B, UTY, PRDM14, CPED1, TAF9B, FBN2

Decreased expression (98):
AHDC1 ALS2CL ANKRD13C-DT ANKZF1 ASH1L BATF3 BCORL1 C9orf40 CCDC85C CCNE1 CCZ1B CDKL3 CEP131 CIAO3 CIDEC CLEC4E CLN6 COLGALT1 COQ6 DDN DDX54 DENND5A DHX38 DNAJB2 DOCK1
DOLPP1 DYNC1I1 ECM1 ENTPD5 FAM222B FAM53B FBRS FPGS FURIN FUT1 GLCE GPRASP1 H2AC13 HMBOX1 HOXA1 HOXA2 ITGB2 JCAD KDM5C KRT33A LOC730101 LRP3 LYPD1 MACF1 MAP1S
MGMT MMP9 MOXD1 MPP3 MTMR11 MTRF1 MUC3B MYO1D MYOZ3 NOL12 NPY1R NRSN2 NT5E PAK6 PAQR6 PLCD1 POLA1 POLR1F PPP2R5B RAD54L RAI2 RANGAP1 RCBTB2 RPL10L SCN1B
SERPINB2 SLC3A1 SLC8B1 SPAG4 STAC STARD13 STEAP4 SULT1B1 TAP1 TEDC2 TM7SF2 TMC7 TMEM209 TMEM8B TPRA1 URM1 USP5 VCPIP1 WNT10B XAB2 ZDHHC18 ZNF671 ZNF747
